# acute myocardial infarction DOID-9408 mouse GSE775 sample 1000

Organism: Mus musculus
Source: Enrichr library Disease Perturbations from GEO
Set type: genes differentially expressed in disease samples or models against controls
Resource: http://www.ncbi.nlm.nih.gov/geo/

Up-regulated or higher (443):
Ptma, Zc3h14, Myl4, Fos, Atp6v1d, Ogn, Retreg1, Mettl9, Mgp, Nudt4, Dhrs4, Ddx3y, Msn, Ctnna1, Psma6, Hnrnpdl, Nr1d2, Ccnl2, Ndrg2, Hccs, Cpe, Ndufa6, Otud4, Ccl2, Calu,
Dstn, GM19558, Arl6ip5, Ddx5, Rad21, Fam120a, Cd93, Ptgds, Acsl1, Hadhb, Sem1, Fyttd1, Gm11847, Zfand6, Hnrnpa2b1, Nab1, Cox17, Cd59a, Ccn2, Ube2r2, Mrps33, Tra2b, Tcf4, Rps27a, Fhl1,
Rps24, Sgk1, Pgk1, Naca, Npm1, Pdha1, Isca1, Tomm7, Nop10, Gatd3a, Bmi1, Pum2, Emg1, Polr2m, Fosb, Ift81, Ndufs1, Arf1, Dld, Acss1, Azin1, Timm17a, Ifrd1, Zranb2, Uqcrb,
Hnrnpm, Fth1, Myl7, Fkbp1a, Gsn, Rsrp1, Ndufs2, Ivns1abp, Kitl, Nampt, Csde1, Tax1bp1, Tomm5, Hsp90aa1, Mtch2, Atp5pf, Rock2, Nnt, Egln1, Cox7a2l, Decr1, Junb, Bnip3, Lats2, Rab12,
Arfgef1, Idh2, Dusp1, Rps27rt, Perp, Ube2n, Txn1, Uqcr11, Slc12a2, Ctsl, Acyp1, Snapin, Unc50, Ppp1cb, Pabpc1, Slmap, Csnk1a1, Rps17, Golga4, Ier2, Mia2, Hypk, H3f3b, Lims1, Echs1,
Vapa, Oaz2, Psma3, Tmsb4x, Itm2b, Gm10221, Chchd7, Mmut, Smdt1, Socs3, Pno1, Oga, Spop, Cd164, Mt2, Smndc1, Thbs1, Clk1, Ptp4a1, Eif3j1, Acadm, Ndufb6, Wdr77, Prdx1, Coa3,
Ppid, Rac1, Lclat1, Dazap2, Sdha, Tfb2m, Erh, Rps23, Lrpprc, Ndufab1, Pafah1b1, Hibadh, Hnrnph1, Psmd7, Eif4a2, Pdia3, GM19491, 2610042L04Rik, Ppa2, Hspe1, Hspa9, Atf4, Eci1, Cltc, Psmd6,
Dcn, Tab2, Pdcd5, Ldhb, Cog6, Rpl22l1, Clip1, Cnbp, Mrpl27, Gm6570, Pmpcb, Lrrc58, Strn3, Actr2, Sypl1, Ywhag, Bdnf, Ctnnb1, Dsp, Timm13, Emp1, Lum, Zmynd11, Sar1a, Psma4,
Adcy6, Top1, Arl2bp, Dcun1d5, Fh1, Me1, Aifm1, Rrad, Atf1, Ndufs6, Lpl, Rasd1, Sesn1, Atp6v1g1, B2m, Ndufs5, Psmd12, Klf6, Ryr2, Pkp4, Suclg2, Prnp, Septin7, Hspd1, Eid1,
Tnnt2, Mt1, Limch1, Gtpbp4, Actr3, Morf4l2, Sh3bgr, Kmt2e, Ssr3, Ankrd1, Ndufc1, Sumo1, Sucla2, Dnajb4, Scp2, Chuk, Chpt1, Acyp2, Btg2, Dbt, Cul3, Zfp36l1, Gadd45g, Dnaaf10, Ywhaz,
Rab18, Snx3, Uqcr10, Serping1, Rgs2, Capza2, Trp53inp2, Ugp2, Selenot, Nucleolin, Zfr, Clic4, Timm23, Crip1, Rnf11, Ndfip1, Cycs, Cs, Tsc22d1, Rpl21, Paip2, Skp1, Ube2b, Rpl5, Hprt1,
Cox6c, Skic8, Morf4l1, Eif2s3x, Gk, Hadh, Cebpd, Psma2, Slc8a1, Rab28, Hmgn1, Fhl2, Tmco1, Clip4, Crip2, Psmc6, Atp1b3, Hopx, Pomp, Rbm3, Dynll2, Ythdc1, Pkd2, Sod2, Marchf6,
Gdi1, Calm1, Prkaca, Errfi1, Micos10, Dipk2a, Rnf141, Zfp36, Cct8, Mrfap1, Egr1, Ccng1, Cxcl1, Nr4a1, Hspa5, Tmem126a, Qki, Atf3, Hsdl2, Cd63, Pptc7, Acadl, Oxct1, Ndufa13, Arpc2, Tmem123,
Atp5mk, Akirin2, Rpl37, Nek7, Irak1, Eif3a, Rab9, Ubl5, Cox7a2, Fdx1, Mrpl51, Dnajc8, Csrp3, Myadm, Jtb, Myzap, Rpl34, Timp3, Serinc3, Rps3a1, Srsf11, Cdh2, Mrpl18, Pdk4, Timm8b,
Nrdc, Pdhb, Ckmt2, Gspt1, Ap4s1, Hmgb3, H3f3a, F2r, Ackr3, Sparcl1, Zfand5, Trak2, Cebpb, Sgcg, Cited2, Nutf2, Dnm1l, Sar1b, Ghitm, Prdx3, Rab5a, Atad1, Etfa, Rhoq, Pcyox1,
Nfkbia, Dbi, Erdr1x, Vdac3, Atp5f1a, Ndufa5, Sptbn1, Gng5, Dnajc7, Itgb1, Rbbp7, Suclg1, Srsf2, Ube2g1, Eif3m, Actg1, Ptp4a2, Atp5mj, Ndufa2, Immp1l, Ier3, Slc25a36, Slirp, Sdhd, Mpc2,
Hsbp1, Etfdh, Dmpk, Mtx2, Psmb7, Ndufb3, Gfm1, Ndufs3, Prkar1a, Hif1a, Arih1, Rpl6, Phyh, Vbp1, Lamp2, Brox, Amd2, Srsf5, Yipf4, Rhob, Abcc9, Ubl3, Pde4dip, Vegfa, Atp1a1,
Tmod3, Adh5, Rcan1, Kmt5a, Bzw2, Cfl2, Rps26, Tob1, Rmnd5a, Mtif2, Lmo7, Fermt2, Idh3g, Ppia, Stoml2, Arl1, Isoc1

Down-regulated or lower (157):
A4galt, Abhd16a, Acaa2, Aco2, Acot7, Acta1, Actb, Actc1, Ak1, Akr7a5, Alad, Alas1, Alas2, Aldoa, Angptl2, Atp5po, Atp6v0c, BC004004, Bsg, Capns1, Cd99, Chchd10, Chchd3, Ckm, Clptm1,
Coq9, Cox5b, Cox6a2, Cox7b, Cox8b, Ctsd, Cyc1, Cyp4b1, Dscaml1, Edf1, Eef1a2, Eef1d, Eef2, Eif3c, Eif3k, Eng, Eno1b, Eno3, Fah, Fem1a, Fmc1, Fxyd1, Gapdh, Glrx3, Gpc1,
Gpi1, Gstm1, Gstp1, H2-D1, Hba-a1, Hba-a2, Hbb-b1, Hbb-b2, Hcfc1r1, Hcn2, Hsd17b10, Inpp5a, Itpkb, Lamp1, Ldb3, Lgals1, Ly6c1, Ly6e, Maf1, Map1lc3a, Mfge8, Mrpl23, Mrpl30, Mybpc3, Myh6,
Myl2, Myl3, Ndufa11, Ndufa3, Ndufa8, Ndufb10, Ndufb5, Ndufb7, Ndufb8, Ndufb9, Ndufv1, Ndufv3, Nfic, Nipsnap2, Nkx2-5, Nomo1, Nrap, Ogdh, Pfkm, Pip4k2c, Pkm, Plec, Plin2, Plk3, Pltp,
Pnpla2, Ppib, Psmb3, Ptov1, Ptp4a3, Pygm, Rabac1, Rack1, Rnf10, Rnf167, Rpl10a, Rpl13, Rpl18, Rpl19, Rpl23a, Rpl28, Rplp0, Rplp1, Rps10, Rps11, Rps18-ps6, Rps28, Rps5, Rps6, Rtn2,
Sdhb, Sgca, Sgta, Slc25a39, Slc25a4, Slc4a3, Smpd1, Sprr1b, Sqstm1, Syngr1, Tef, Thap4, Tle5, Tmem160, Tnnc1, Tnni3, Tpi1, Tsc22d4, Tspan9, Tuba1a, Tuba1b, Tuba1c, Tubb5, Ubb, Ube2l3,
Uqcrc1, Uqcrc2, Uqcrq, Use1, Wdtc1, Yif1a, Zfp94

Study: GSE775
